CPC004 HA1E 24H-proscillaridin a-10.0
Homo sapiens, Enrichr library LINCS L1000 Chem Pert

Set type: genes differentially expressed after treatment with a drug or compound
Resource: https://clue.io/

Up-regulated or higher (145):
ADAM22 ADCYAP1 ADK AHCYL2 ANGPT2 ANKRD10 ANXA4 AP2S1 APOO APOOL ARHGAP28 ATXN10 B4GALT4 B4GALT6 BAHCC1 BTN2A2 C11orf71 C6orf62 CALD1 CASP10 CCDC59 CCL25 CCND2 CD44 CELP
CEP104 CFH CLTB CMC2 CNTNAP2 COL5A3 CPEB3 CPLX2 CSNK1A1 CTBP1 CTTN CXCL13 CYFIP1 CYP46A1 DCTD DDX28 DHRS7 DLEC1 DNAAF2 DPM2 DPYSL3 DSN1 DTNA EED EGF
EGFR ELAC2 ERAP1 ERBB3 EVL FRY GFAP GLUD1 GLUL GPC1 GPR107 HAVCR1 HCG4B HFE HGD HNF4G IER3IP1 IL16 ITGA2B ITGB4 KAT8 KCNS3 KIF18B KLC2 KLHL26
KRT31 LEPR LOX LSM14A MAP2K5 MAP4 MARS1 MBNL1 MLNR MPIG6B MSX1 MYOZ2 NABP1 NARS2 NPM1 NR4A2 NRXN3 NVL OR10J1 OSGIN1 OXSR1 PAIP1 PEA15 PHKB PLPBP
POU5F1P4 PPIC PPP2R3B PPP2R5C PRAMEF11 PRCP PRKAG2 PSMA2 PTGES PTMA PWP1 RAD50 RAD51C RBMS1 RER1 RPL23AP32 SCAMP1 SERPINA6 SERPINB2 SLC35A1 SNRPD1 SNX13 SORBS1 ST6GAL1 SULT1E1
SYK TAF1A TCP10L3 TFPI TG TMEM63A TNFRSF25 TRAM2 TRPM3 UBQLN2 USP29 UTP14A WASHC3 XPO7 ZNF16 ZNF174 ZNF492 ZNF821 ZNF83 ZWINT

Down-regulated or lower (203):
AASDHPPT, ABCA2, ABCG1, ABHD6, ACKR1, ACOX3, ACTB, ADAM2, ADAM20, ADO, AICDA, AJAP1, AKAP10, ANGPT1, ANK2, AOX1, AP1M2, AP3S2, APOC4, APOD, APRT, ARFGAP1, ARHGAP11A, ARHGAP33, ARMC9,
ARNT2, ARPP19, ASGR2, ASPN, ATF6, ATP7A, ATRX, ATXN7L1, B3GALT1, BBLN, BCLAF1, BLNK, BLOC1S1, BLVRA, BNC2, BRCA2, BUB1, C6, C9, CACNB1, CADM4, CALM3, CASP2, CASQ2, CBLL1,
CCL5, CCT8L2, CCZ1, CD28, CD4, CD63, CD7, CDH6, CDK13, CDK9, CDKL3, CEACAM5, CEACAM6, CELSR3, CENPC, CEP135, CEP97, CHD3, CHRDL1, CLASP2, CLDN18, CLEC4M, CLEC7A, CLINT1, CLN3,
CLN8, CLXN, COPB2, CPSF1, CR2, CRISP3, CRK, CROCC, CROCCP3, CRY1, CSF2RA, CSNK2A1, CSPG4, CSTF1, CTAG2, CTNNA1, CTSH, CTSS, CYLD, CYP2W1, CYP4B1, DAXX, DCAF6, DCC, DCK,
DDX3X, DKK3, DNAJC22, DOCK6, DOCK9, DPH5, DSP, DST, DYNC2LI1, EGFR, EHMT1, EIF2B3, EIF3M, EIF5A, ELF4, ELK4, EML3, ETHE1, EVA1B, FAM135A, FASTKD2, FBP2, FRMPD4, GABPB1-IT1, GALR3,
GET1, GFI1, GGA1, GJA8, GMNN, GNB5, GNG11, GOLGA7, GPR65, GRID2, GRIN1, GRN, GUSBP11, GZMK, H2BC8, HAND2, HBB, HEBP1, HESX1, HLA-DRB6, HMGCS1, HNRNPH2, IDH2, IFT122, IFT74,
IL27RA, IL6, JMJD6, JUN, KDELR2, KIAA0509, KIT, LRFN4, LYRM1, MAPKAPK2, MNAT1, MRPL12, MUC1, NOLC1, NOSIP, NUP133, NUS1P3, OXSM, PIK3C2B, PLS1, PLSCR1, PMM2, PRDX6, RBM15B, RECK,
RETREG2, RPL18, RPL39L, SCARB1, SKIC2, SLC25A14, SLC75A1, SLF2, SNCA, SNHG20, SOX11, SPP1, STIMATE, STX4, STXBP2, SUGCT, TMED10, TMEM109, TOP2A, TP53BP1, TRIM2, TSPAN4, UBE3B, UTP25, ZNF783,
ZNF79, ZNHIT2, ZNHIT6
